Silenced gene: GAREM2
Species: Homo sapiens
Database: CM4AI KOLF21J CRISPRi Gene Perturbation Atlas, Harmonizome

Up-regulated genes (227):
ABCG5 ACKR1 ACTL10 ADGRA1 ADGRG7 ADRB3 AHI1 ALDOC AMER2 AMIGO3 ANKRD40CL ANKRD7 APOBEC3F ARHGAP19 ARHGAP26 ARID5B ARL14EPL ASB17 ASPA ATF6 ATP13A5 ATP5F1C B4GALNT1 BCAR3 BCL2L14
BMPR1A BRDT BROX C1orf185 C1orf53 C3AR1 CA6 CACNG1 CAMSAP1 CCL15 CD58 CD80 CD8B2 CHDH CHRND CLEC2B CLXN CNGB1 COPZ2 COX7B2 COXFA4L3 CRKL CSF1R DIRAS3 DMRTB1
DUOX2 EIF4ENIF1 F2RL3 FAF1 FAM135B FGD2 FNTB FOXE3 FOXR1 GABRD GASK1B GAST GATA3 GINS1 GNAT3 GOLGA6L6 GPR21 GPR37L1 GPR83 GSTA2 GTF3C3 GUCA1C H2BK1 H3C14 HBG1
HDGFL3 HMGCLL1 HMX3 HNF4A HSPB9 HTRA4 IL19 IL1R2 IMPG1 INTS2 IQCF1 ITGBL1 IZUMO1 KBTBD4 KCNA5 KCNE4 KCNF1 KCNJ6 KLF12 KRT17 LILRB3 LIPJ LITAFD LOC101929614 LOC102723564
LOC124906010 LRRC8A LTK LY6H LYVE1 LZTR1 MAGEB3 MBOAT4 MC5R MEOX1 MGME1 MIPEP MOV10L1 MS4A1 MYB MYPN NAPB NEDD1 NGB NPPB NT5C1A NXPE2 OLIG2 OR51G2 OR6F1
OR6J1 OR8D4 OR9A4 OSR2 OTOP2 OXGR1 P2RX1 PCDHB8 PCDHGA2 PCDHGA7 PDCD1LG2 PDZRN4 PEAR1 PGAM4 PLA2G10 PLA2G2C PLA2G4E PLXDC2 PNPLA1 POMK PPP1R3A PRG2 PROP1 PRR20G PSORS1C1
PTGDR2 PTGER1 PTPN13 RAB42 RAP1GAP2 REG4 REST RIC8B RIMBP2 RNASE11 RNF152 RNF224 S100A14 SASH3 SCNN1B SERPINB8 SH2D1A SIGLEC9 SIRPB1 SLC22A13 SLC25A21 SLC2A9 SLC39A12 SLC39A4 SLC4A1
SLC6A16 SMIM35 SMPD1 SPATA22 SPATA31H1 SSTR4 STEAP4 STMN4 SYCP2L SYNE3 TACSTD2 TAS2R46 TBC1D10C TBC1D26 TBC1D28 TBXA2R TMCO2 TMEM100 TMEM115 TMEM270 TMIGD1 TNS4 TP53INP1 TPPP TRIM61
TRIM67 TSHR TSLIG2 TSPAN1 TSPAN19 TSPAN8 TUBB1 TXNDC15 TXNL4B UPK3B VAV1 VGF WNT2 WNT9B XCR1 XKR3 XPO6 ZC3H12D ZDHHC6 ZIC4 ZMAT3 ZNF326 ZNF558 ZNF560 ZNF735
ZNRF4 ZP3
